# CPC013 PC3 6H-s1022-10.0

Organism: Homo sapiens
Source: Enrichr library LINCS L1000 Chem Pert
Set type: genes differentially expressed after treatment with a drug or compound
Resource: https://clue.io/

Up-regulated or higher (32):
- AAK1 (AP2 associated kinase 1)
- ADCY9 (adenylate cyclase 9)
- AFM (afamin)
- AJAP1 (adherens junctions associated protein 1)
- APOE (apolipoprotein E)
- ASCC3 (activating signal cointegrator 1 complex subunit 3)
- ASMT (acetylserotonin O-methyltransferase)
- ATP6V0E1 (ATPase H+ transporting V0 subunit e1)
- BCR (BCR activator of RhoGEF and GTPase)
- BHLHE40 (basic helix-loop-helix family member e40)
- BIRC2 (baculoviral IAP repeat containing 2)
- CCDC144A (coiled-coil domain containing 144A)
- CLEC4A (C-type lectin domain family 4 member A)
- CTTN (cortactin)
- CXCL3 (C-X-C motif chemokine ligand 3)
- CXCL5 (C-X-C motif chemokine ligand 5)
- DMPK (DM1 protein kinase)
- GYS1 (glycogen synthase 1)
- H2BC8 (H2B clustered histone 8)
- HK1 (hexokinase 1)
- IKBKB (inhibitor of nuclear factor kappa B kinase subunit beta)
- INTS3 (integrator complex subunit 3)
- KRT31 (keratin 31)
- LMX1B (LIM homeobox transcription factor 1 beta)
- MTERF3 (mitochondrial transcription termination factor 3)
- NRG1 (neuregulin 1)
- OXA1L (OXA1L mitochondrial inner membrane insertase)
- PLS1 (plastin 1)
- PTK2B (protein tyrosine kinase 2 beta)
- RAB27A (RAB27A, member RAS oncogene family)
- ST3GAL6 (ST3 beta-galactoside alpha-2,3-sialyltransferase 6)
- ZWINT (ZW10 interacting kinetochore protein)

Down-regulated or lower (34):
ADH5 ADRB3 ATOSB C1orf54 C8A CA6 CIB2 COASY COX7C CREBBP DDT DDX5 DPP6 EED EMP1 FAM13A FHL2 FKBP1A FKBP4 GART GFRA2 ITIH4 JMJD7 MYDGF PLXNA1
QTGAL RFPL2 RPL39L RXYLT1 SEC22B SIKE1 SSTR3 TBPL1 YRDC
